FECH
Homo sapiens, Harmonizome dataset CM4AI KOLF21J CRISPRi Gene Perturbation Atlas

ferrochelatase. The protein encoded by this gene is localized to the mitochondrion, where it catalyzes the insertion of the ferrous form of iron into protoporphyrin IX in the heme synthesis pathway. Mutations in this gene are associated with erythropoietic protoporphyria. Two transcript variants encoding different isoforms have been found for this gene. A pseudogene of this gene is found on chromosome 3.[provided by RefSeq, May 2010] (NCBI Entrez Gene Database, 2235)

Set type: gene perturbation
Association: gene-gene perturbation associations by differential expression of gene A following perturbation of gene B
Measurement: gene expression by RNA-seq

Increased expression (404):
EEF1A1, C10orf67, WEE2, MYO16, NDRG1, TMPRSS4, MLN, ZNF843, SCIN, NRN1, SYN3, IL5, ZNF132, GMNC, RUNX3, LGALS7B, GSC, ATP6V0A4, MESP1, DUSP8, LAMP3, OR2AG1, ANXA4, LRRC74B, CIMAP1D,
RPL5, FGF10, LRRC8C-DT, GARIN1A, CDH5, RALGAPA1, CUL7, CH25H, RPL41, JUND, SKOR2, MRPL53, CD68, PSCA, SH2D6, TMEM72, C1orf146, GRIA2, CIITA, KCNMB1, LRRC56, GJB5, GPR26, KCNRG, LILRB3,
HORMAD1, WT1, ARSF, RPL30, RPLP1, MAGED4, SESN3, ICAM2, ASCL2, NLRP7, CEACAM21, RP1, KRT40, AHSG, CPOX, ISX, NELL1, IL10RA, SYTL4, AREG, PRG2, FAM81B, ABCA4, EIF1, TMEM121,
MISP, SETSIP, PGBDF, TMCO5A, CORO6, AVP, PRDM12, UBASH3B, PMCH, ERAP2, KCNH3, AKAP19, TMOD1, ALDOB, PROP1, CCER2, HEY1, CNIH4, C1QTNF9B, TRIM31, RPS7, WDR64, ASB5, FCMR, VSIG2,
ABCA8, CCN3, NIBAN1, OR56B2, CIMIP2C, LITAFD, C1orf232, SHOC1, ARMH2, CPHXL, STPG3, CHCT1, H2AP, ELOA2, CFAP141, JAML, LHFPL6, PRG4, OOSP1, FOLR1, SLC6A18, RHOXF2B, LURAP1L, NR3C1, MAP3K7CL,
SLC5A7, CPHXL2, WDR87, AKAP14, TRH, LMAN1, MAGEA8, PDLIM3, ZMAT3, ANOS1, BLNK, ALG10B, GLIPR1L2, CFAP45, PGP, MYH13, COXFA4L2, CCNG1, NXPE1, GGT5, OR1F1, RPS12, IL12RB1, EEF2, PDLIM4,
SQLE, CRYBB3, PDF, SOWAHA, SIRPD, SIRPG, SAMD5, LRCOL1, ALAS2, CLEC7A, ITGB7, PIP, RPL7A, SPRN, CTRB1, CD28, RGS5, COL6A5, SIAH3, PDZRN4, BPI, UGT2B15, C2orf66, TMEM64, HPX,
TAC1, SULT2A1, XRRA1, FIBIN, DRD2, KLHL1, MAMDC4, RPS23, PCDHGA7, ISL2, GCGR, PRSS55, NKX6-1, KCNA5, ACKR2, C1orf105, RAB3GAP1, TEX29, CYP2A6, CYP2C19, KCNA2, FAIM2, HHIPL2, MZB1, LY6G6D,
CYP2D6, DMTN, CASQ1, SC5D, OSR1, DUOXA1, ACSM5, HCRT, ANKRD2, ANKRD1, CNR2, MAPK6, NPC2, MST1R, ANKRD61, AGBL4, VENTX, RAPGEF4, DTNA, TNFRSF8, APOE, RPL13A, PEG10, ACAT2, WDR47,
TSTD1, RPL18, TXK, ACSS2, CAMLG, LINGO2, ERG28, GALNT11, RPS18, NCKAP1, RPL19, SLC25A6, CAP2, PTPN21, POLD4, LGALS3, RPS19, MRPS2, RPS6, TCEA1, RPS28, TMEM31, NRG3, NALF1, PRUNE2,
NPFFR2, SLC6A3, APOC1, PHF21B, RPS20, PRSS53, SRXN1, GPC5, LAMP5, DNAJB12, IRF9, GARS1, HMGCR, DCXR, D2HGDH, RPS2, ABCA10, GPAT2, KCTD13, RIF1, USH2A, RPS11, TMEM63B, NEU1, TTLL1,
RNF217, TNNC2, NF2, DHRSX, NRCAM, ATXN2L, ERN2, PIM3, RUNDC3A, PTAR1, TENT5C, CLDN1, RPS9, ANO10, SAMD4A, GMDS, CDK18, FHL3, SLC9A7, FTL, RPS4X, RNASET2, OSTM1, VCL, FASN,
HMGCS1, PHGDH, RARRES2, SPAG7, FRY, ZFP2, FDPS, C12orf60, RACK1, KCNH4, UQCC5, LRFN2, MVB12B, PABPC4L, NEDD4, RPL39, PARD6B, HIBCH, ADARB1, PPA2, FDFT1, NAA60, RPL21, ITGA5, TPT1,
GULP1, RPS27L, SH2D3C, RPL24, ZNF800, EPB41L4A, KIAA0825, EMX1, FAM120C, SEC63, PAK5, PCCA, MAPKBP1, GPX7, FBXO22, PCK2, ZC3H6, SEC23A, ANXA3, MAPK3, RPS13, CRYBB1, SCD, CYP51A1, UNC45A,
PARM1, FAM47E, RPLP0, VAT1L, DIABLO, CNTNAP3, CACNA2D2, PRPF18, RNF207, RAB2A, BBS9, ADORA2B, POLR3D, GLIPR2, FHL2, PCYT2, TTLL5, SHISA9, MYO18A, NDUFS8, SULF2, SACK1H, TATDN1, THSD4, RPS15A,
RPL12, EOLA2, SEC11A, ORAI2, FABP7, C6orf120, NFE2L3, PDGFB, DDX60, TSPAN10, HPS4, MEF2B, ZFHX3, RASGRF2, MPZL2, TM7SF3, ATP5MJ, RPS21, BLOC1S2, POU5F1B, SLC25A3, GEN1, MRPL37, MDGA2, HDGFL2,
ITM2B, SLC7A11, PDS5B, DTD1

Decreased expression (226):
CFAP90, BMS1, EIF4G1, BEST2, PTMA, SRSF6, TIMM17A, SYCE3, MUC1, ELF3, ADIRF, MEA1, OTX1, DDX46, ZBED6, TBX10, PISD, MXD3, IQUB, VEGFD, TRIM50, SERF1B, SH3BP2, FOXB1, ZNF689,
ZNF532, PLAT, CRYGN, S100A2, SHD, HSP90B1, GATA4, PRR22, SLCO1B1, AJM1, SNAI2, TET3, LOC114841035, HLA-G, TRIM71, CCDC17, PTTG1, E2F3, KIF1C-AS1, GDPGP1, LOXL4, KCTD14, HAPLN1, GOLGA8K, IL6,
CHRNA6, MBLAC1, HMGB1, ADRB2, TTC21A, PPIB, SCNN1B, HTR1B, CFAP100, ALG1, ANXA2, RRP1B, USP43, ENKUR, LAMTOR1, AHSA1, C11orf42, IFI27, EBF4, HSD17B1, C4orf51, RPS26, VCP, TEAD4, IL1RAPL2,
MTSS2, SPTLC2, NOTCH1, HSPE1, ROBO2, FECH, ZNF100, DHX37, BRD8, GPN2, ARHGDIA, MFAP1, ZNF165, EFCAB6, KCNJ10, TIGD6, CCK, GJA5, RAMACL, MTDH, S100B, GTF3C5, SRSF2, ZNF407, CALR,
FAF2, AIMP2, MCRIP2, AP3B2, GABRA3, FAM194C, EAF2, PLCG1, HNRNPAB, IRGQ, UBTF, HNRNPDL, NUP62, GNAI1, TPM3, SGTA, FAM111B, HDAC7, DNMT3B, GABRB3, MAST2, DNAJA1, CALY, ZSCAN20, GATC,
BTBD1, VWF, QRICH2, NDUFC1, KDM1A, KCNS3, PLCXD3, PPP1R26, SPPL2B, UFD1, CNTNAP5, ITM2A, FAM120A, REXO4, POLR1F, FBXO30, ACSBG1, POLR2J, BCL11A, ADAM22, TMEM26, KLHL36, SFXN1, LSM2, DPH6,
TRMT10C, DEPTOR, METTL2A, LYRM7, MICALL2, NUTM2G, KNSTRN, SLC23A2, RRM2, SEMA4B, UQCRQ, BYSL, SELENOH, IAH1, KIF13B, TESC, GAREM1, LOXL1, BRMS1L, ERCC3, MMP16, PSMC6, PTPRO, ENY2, SALL4,
EXOSC6, FXN, EIF1AD, FKBP3, TMEM269, ISOC2, GNA14, BAZ1B, SLC41A2, GPNMB, NAAA, CARD14, WDR3, CCDC80, CRAMP1, MINPP1, SLC66A2, CATSPERB, SELENOF, UBL3, C16orf86, NT5E, DIMT1, TGS1, NDUFB1,
ZNF280B, MRFAP1L2, LMNB1, LSM14A, SNRPG, C11orf98, HS3ST1, PRKAR1B, ADGRL1, ITGA4, CUX1, YWHAG, PM20D1, SSBP3, EXT2, ILF3, TTPAL, ADD2, CNIH2, RASSF5, NFASC, PAK4, GJB7, SRSF3, MICALL1,
FAM216A
